Organism: Homo sapiens
Source: Harmonizome dataset RummaGEO Drug Perturbation Signatures
Set type: drug perturbation
Association: gene-drug perturbation associations by differential expression of gene following drug perturbation
Measurement: gene expression by RNA-seq

Decreased expression (2):
- F8A2 (coagulation factor VIII associated 2)
- F8A3 (coagulation factor VIII associated 3)

Gene list: GSE112202_5_v_0_digoxin_human
gender female age /variation tert wild type tumor histology thyroid cancer agent none non medullary carcinoma vs gender age /variation tert mutant tumor histology thyroid cancer agent digoxin non medullary carcinoma (RummaGEO, )
Study: GSE112202
Link: https://rummageo.com/term-search?q=GSE112202
